# Dimethyl fumarate_A498

Organism: Homo sapiens
Source: Harmonizome dataset Tahoe Therapeutics Tahoe 100M Perturbation Atlas
Set type: drug perturbation
Association: gene-drug perturbation associations by differential expression of gene following drug perturbation
Measurement: gene expression by RNA-seq

Dimethyl fumarate perturbation in A498 cell line (Tahoe Therapeutics)

Increased expression (100):
MYH9, CXCL8, SERPINE1, EXT1, FNDC3B, MDM2, TRIO, GPC6, SPTBN1, GLS2, PABPC1, SMAD3, PALM2AKAP2, NRIP1, ZFAND3, FAT1, NAV2, ATP13A3, COG5, PPP1R15B, FLNA, ANKRD17, MSN, RUNX1, NRP2,
FTH1, SBF2, ZCCHC7, SEPTIN9, PSME4, WDR43, RPS2, TGFB2, SHB, CSF1, ICAM1, RABGEF1, AP2B1, KCNMA1, HSP90AB1, CRIM1, SUCO, ANKRD11, KMT2C, VCAM1, POLR2A, CALU, TNS3, ABTB2, CADM1,
DNAJB6, MBD5, PTK2, TGFBI, GLIS3, TNFRSF10B, SP3, DOCK5, TPM3, BIRC6, PBX1, EEF2, GOLGA4, UAP1, ARIH1, P3H2, AKAP9, YWHAQ, VPS13B, STOM, RNF216, ARHGAP26, ZFC3H1, LENG8, AGAP1,
HERC1, SLTM, UBE2H, RB1CC1, CMIP, APP, CHD1, CENPF, NBAS, SPAG9, ETV6, CPAP, COTL1, EML4, ABCA1, TTC3, SOD2, VMP1, BHLHE40, PAX8, CRY1, CDK13, HELZ, NUFIP2, RIC1

Decreased expression (100):
IGFBP3, TMSB10, FTL, FRMD4A, VIM, CP, SCD, B2M, HLA-B, MT2A, NDRG1, HSPA5, TXNRD1, HSP90B1, RPL35A, CALR, APOL1, HSPB1, RIGI, PTMA, RPLP1, ASPH, SPARC, IFITM3, IFI16,
PARP14, CA12, IFIT3, PLIN2, RRBP1, S100A11, RPS24, RPL34, IFI6, ARL4C, RPL31, TFPI2, CTSD, IFIH1, RPL23, EIF1, ZC3HAV1, IFIT2, CKAP4, SP100, IFI44L, RPS19, HLA-A, TKT, RPL19,
MMP7, HLA-E, EIF2AK2, P4HA2, CD63, LMNA, S100A6, PDIA4, HLA-C, S100A10, IFI27, PPIB, RPS23, RNF213, GAPDH, LOC102724023, TRIM56, DCBLD2, CCND1, ZMYND8, LY6E, RPL36, XAF1, RPL12, TPT1,
PRKCA, HSPH1, MARCKS, SAMD9, ZBTB20, RPS21, LGALS1, PKM, JUN, DEGS1, OXR1, LAP3, TAF15, KPNB1, DIAPH2, TANC2, IFITM1, TUBA1B, EHBP1, RPS13, RPS5, S100A9, ANXA4, SLC16A3, RPL38
